Organism: Homo sapiens
Source: Harmonizome dataset Tahoe Therapeutics Tahoe 100M Perturbation Atlas
Set type: drug perturbation
Association: gene-drug perturbation associations by differential expression of gene following drug perturbation
Measurement: gene expression by RNA-seq

Increased expression (100):
PABPC1, ELL2, STC1, FRMD4A, DLC1, NAV3, AGO2, RPL7, ZEB1, P4HB, C2CD2, MAPKAP1, PHLDA1, HSPD1, EEF2, SGMS2, PDIA3, RPL4, ZNF438, HMGA2, HSP90B1, ARHGAP22, PGK1, KPNB1, SRRM2,
BHLHE40, SMURF2, IQCJ-SCHIP1, ERO1A, UPP1, PHC2, ZFP36L1, RPL7A, TTR, RASA2, ENTPD7, YWHAZ, HSP90AA1, EEF1A1, AKAP9, POTEF, MMAB, FRMD6, FOSL1, RPLP0, SETX, SLC38A2, GFPT2, BAZ2A, CORO1C,
EIF2AK2, TAS2R14, SFTPA2, CDK6, AKAP12, ANXA2, GLRX, BCL10, CCT2, ADTRP, EXT1, SQSTM1, EGR1, DEK, LDHA, GNPDA1, NEMP2, SEC24D, CLTC, ZBTB38, TPM4, PAICS, FLNB, PPP1R3B, FHL2,
TUBB4B, MAST4, GDI2, SLC38A1, MKI67, PITPNC1, FHIT, SPTLC2, THRAP3, ILF3, NRIP1, YBX1, NDRG1, MYC, RAB3IP, EPRS1, SPCS3, TOMM34, RPS2, ATP5F1B, ATP1A4, TTC17, TM4SF19, NUP188, BICD1

Decreased expression (100):
- UBC (ubiquitin C)
- ACTG1 (actin gamma 1)
- RBM25 (RNA binding motif protein 25)
- RPL23 (ribosomal protein L23)
- PTK2 (protein tyrosine kinase 2)
- RPS27A (ribosomal protein S27a)
- TMSB10 (thymosin beta 10)
- JUN (Jun proto-oncogene, AP-1 transcription factor subunit)
- MT2A (metallothionein 2A)
- UBR5 (ubiquitin protein ligase E3 component n-recognin 5)
- ITGB1 (integrin subunit beta 1)
- SFPQ (splicing factor proline and glutamine rich)
- HNRNPC (heterogeneous nuclear ribonucleoprotein C)
- HSPA5 (heat shock protein family A (Hsp70) member 5)
- PRRC2C (proline rich coiled-coil 2C)
- NABP1 (nucleic acid binding protein 1)
- ZFAND3 (zinc finger AN1-type containing 3)
- PRRC2B (proline rich coiled-coil 2B)
- DSCAM (DS cell adhesion molecule)
- ERC1 (ELKS/RAB6-interacting/CAST family member 1)
- BIRC6 (baculoviral IAP repeat containing 6)
- MCTP1 (multiple C2 and transmembrane domain containing 1)
- INTS6 (integrator complex subunit 6)
- SAMD4A (sterile alpha motif domain containing 4A)
- RPL26 (ribosomal protein L26)
- TOP1 (DNA topoisomerase I)
- PUM1 (pumilio RNA binding family member 1)
- PHIP (PHIP subunit of CUL4-Ring ligase complex)
- S100A6 (S100 calcium binding protein A6)
- AGAP1 (ArfGAP with GTPase domain, ankyrin repeat and PH domain 1)
- EIF4A1 (eukaryotic translation initiation factor 4A1)
- NPM1 (nucleophosmin 1)
- DENND1A (DENN domain containing 1A)
- MNAT1 (MNAT1 component of CDK activating kinase)
- NAV2 (neuron navigator 2)
- RBM39 (RNA binding motif protein 39)
- POLR2A (RNA polymerase II subunit A)
- RPS12 (ribosomal protein S12)
- WSB1 (WD repeat and SOCS box containing 1)
- HNRNPA2B1 (heterogeneous nuclear ribonucleoprotein A2/B1)
- UQCRB (ubiquinol-cytochrome c reductase binding protein)
- ARID4B (AT-rich interaction domain 4B)
- DIAPH3 (diaphanous related formin 3)
- PTMA (prothymosin alpha)
- CALD1 (caldesmon 1)
- SND1 (staphylococcal nuclease and tudor domain containing 1)
- GIGYF2 (GRB10 interacting GYF protein 2)
- TIMP1 (TIMP metallopeptidase inhibitor 1)
- PCBP2 (poly(rC) binding protein 2)
- RPS3 (ribosomal protein S3)
- TRIO (trio Rho guanine nucleotide exchange factor)
- OGA (O-GlcNAcase)
- AHNAK (AHNAK nucleoprotein)
- MDM2 (MDM2 proto-oncogene)
- VMP1 (vacuole membrane protein 1)
- TPT1 (tumor protein, translationally-controlled 1)
- TAF1D (TATA-box binding protein associated factor, RNA polymerase I subunit D)
- APLP2 (amyloid beta precursor like protein 2)
- ZNF609 (zinc finger protein 609)
- MED27 (mediator complex subunit 27)
- ARL6IP1 (ARL6 interacting reticulophagy regulator 1)
- NAP1L1 (nucleosome assembly protein 1 like 1)
- EIF5B (eukaryotic translation initiation factor 5B)
- RBM33 (RNA binding motif protein 33)
- MYL12A (myosin light chain 12A)
- MKLN1 (muskelin 1)
- FNBP4 (formin binding protein 4)
- XRCC5 (X-ray repair cross complementing 5)
- ZNF207 (zinc finger protein 207)
- TEAD1 (TEA domain transcription factor 1)
- SPAG9 (sperm associated antigen 9)
- LOC112694756 (uncharaterized LOC112694756)
- SET (SET nuclear proto-oncogene)
- FUBP3 (far upstream element binding protein 3)
- CHD7 (chromodomain helicase DNA binding protein 7)
- DNAJC5 (DnaJ heat shock protein family (Hsp40) member C5)
- NF1 (neurofibromin 1)
- PNISR (PNN interacting serine and arginine rich protein)
- MYL12B (myosin light chain 12B)
- MCL1 (MCL1 apoptosis regulator, BCL2 family member)
- TM9SF3 (transmembrane 9 superfamily member 3)
- MIS18BP1 (MIS18 binding protein 1)
- RSRC1 (arginine and serine rich coiled-coil 1)
- PRPF40A (pre-mRNA processing factor 40A)
- IFRD1 (interferon related developmental regulator 1)
- ARHGEF28 (Rho guanine nucleotide exchange factor 28)
- KDM3A (lysine demethylase 3A)
- BBX (BBX high mobility group box domain containing)
- CAST (calpastatin)
- RPL37A (ribosomal protein L37a)
- TRPM7 (transient receptor potential cation channel subfamily M member 7)
- ADAM17 (ADAM metallopeptidase domain 17)
- ZCCHC7 (zinc finger CCHC-type containing 7)
- LPP (LIM domain containing preferred translocation partner in lipoma)
- RPS21 (ribosomal protein S21)
- NBAS (NBAS subunit of NRZ tethering complex)
- TAF3 (TATA-box binding protein associated factor 3)
- NIPBL (NIPBL cohesin loading factor)
- ASH1L (ASH1 like histone lysine methyltransferase)
- PIBF1 (progesterone immunomodulatory binding factor 1)

Gene list: Balsalazide (sodium hydrate)_RKO
Balsalazide (sodium hydrate) perturbation in RKO cell line (Tahoe Therapeutics)
